# CPC019 VCAP 24H-BRD-K67414432-10.0

Organism: Homo sapiens
Source: Enrichr library LINCS L1000 Chem Pert
Set type: genes differentially expressed after treatment with a drug or compound
Resource: https://clue.io/

Up-regulated or higher (10):
BNIP3, DTNA, FBXO9, HSPA1L, IFNGR1, INO80B, MDN1, MSX1, RASA1, SPTAN1

Down-regulated or lower (11):
ADRB2, APOC4, BAD, CASP3, CNOT4, DUSP3, ELOVL6, KRTAP9-9, KSR1, PSME2, TFDP1
